GEMIN2
Homo sapiens, Harmonizome dataset CM4AI KOLF21J CRISPRi Gene Perturbation Atlas

gem (nuclear organelle) associated protein 2. This gene encodes one of the proteins found in the SMN complex, which consists of several gemin proteins and the protein known as the survival of motor neuron protein. The SMN complex is localized to a subnuclear compartment called gems (gemini of coiled bodies) and is required for assembly of spliceosomal snRNPs and for pre-mRNA splicing. This protein interacts directly with the survival of motor neuron protein and it is required for formation of the SMN complex. A knockout mouse targeting the mouse homolog of this gene exhibited disrupted snRNP assembly and motor neuron degeneration. [provided by RefSeq, Aug 2011] (NCBI Entrez Gene Database, 8487)

Set type: gene perturbation
Association: gene-gene perturbation associations by differential expression of gene A following perturbation of gene B
Measurement: gene expression by RNA-seq

Increased expression (355):
TNMD, CARD14, ZP3, RTBDN, DNAJC14, OVGP1, COX6B2, BCAN, PCDHGA8, SPDYE18, GAS6, MGLL, RFX4, ZNF502, PYGM, LDHC, NMNAT1, PLK3, ASMT, ZNF488, CCDC85A, STOX1, NPSR1, FCN3, PLIN5,
ZNF750, ADRA1A, TSPAN15, RAMAC, BBOF1, ASPG, SFXN3, FYB2, H3C14, TM4SF1, SPINT3, SPAAR, MARCHF4, TRPV3, CA9, PCDH9, PRODH, AKR1C1, TUBB1, EFNA1, DPEP1, PNMA2, ABCC9, MYBPC1, LIX1L,
C8orf48, DHFR2, NME8, PTGES3L, NUDT4B, COL16A1, TNC, NFAM1, PER1, MANEAL, SLC22A9, EPHB3, SLC60A1, SGCG, FGF8, GALK2, SMCO2, CYSRT1, ENG, TMEM221, RUMY1, GRM6, ZNF487, RASGRF2, RNF39,
SPMIP4, RGPD6, SYNDIG1L, FOXL2NB, FNDC10, RAMACL, TMEM200C, NT5E, ZNF157, DENND6B, TMC6, CYP27B1, ARC, CIMAP3, FAM110D, TRIM72, PKP1, CCER2, PLEKHD1, LECT2, CCK, RPH3AL, NHLRC4, FLT3LG, MSX2,
CTU1, PANK4, PRRG4, DAO, RAG2, RAG1, S100G, LAT, ADGRG6, ZNF222, ZNF221, ACTA2, FKBPL, RSPH4A, ABCC12, KLB, XKR3, CMKLR1, UGT2B4, STAC3, GPR87, TNFRSF19, NXPE1, PCDHGA9, ABCC2,
STKLD1, JOSD2, C7orf25, ASB15, EOLA2, SPACA9, NIPSNAP3B, RXFP2, CPLANE2, NXPH4, ZEB2, DCAF4L1, IL4I1, GJA9, C5orf58, IFIT2, GGT6, OAS2, COX7A1, PLCXD3, SMPDL3A, SLC7A14, AKAP5, MISP3, PIGQ,
CISD2, CFHR3, TMEM240, TRIM21, DCLK2, CYP2A6, LCN2, RIMS1, RAB27B, HPD, HKDC1, TRIM55, EMP3, ENTPD8, PCDHGA4, SERPINA5, FAM50B, BTNL8, ZKSCAN3, ONECUT2, PLA2G4B, DCAF12L2, APOB, GP1BA, FNDC5,
CCL28, SLC45A1, SLC14A2, OPRK1, SIT1, TEKT3, PCDH19, CNGB3, SLC38A8, CLEC4A, LYPD3, FLRT3, CSF1R, DAGLA, C11orf42, PCDH20, PCSK4, C10orf105, SYT4, GOLGA8R, FUT2, DAPL1, P2RX1, SIAH3, SERTAD1,
MAPT, ITGA11, GADD45B, MESP1, RIPPLY2, UPK2, CD200R1, COL9A2, SDR42E2, CFB, OR2H2, PXT1, IL17D, EFEMP2, KCTD11, TCN1, NRG4, FGF17, KCNJ15, NOS2, ASAH2, ZNF316, SLC34A2, THEM6, MFNG,
CD82, PARP15, GALNT9, FOXP3, SLC24A4, ZC3H11B, FZD8, C16orf54, ICAM1, RDH16, AZIN2, WFDC13, ZC2HC1C, CUL3, H1-2, ABHD4, SLC26A11, ERAP1, PGAP3, TRPM6, NATD1, HIGD1A, CNIH1, ZMIZ2, GLIS1,
ADRA1D, MSR1, MIPOL1, NETO2, EPS8L2, NEBL, H2AC6, SAP30, PCNX2, CNMD, CHRNA3, LRRC8E, RPS25, CUL5, IGFBP5, GPR146, KIAA0825, SYN2, CDC50A, ZRANB2, MIS18BP1, ZNF518A, MAPK10, SNRNP48, KHDC1,
NUBPL, H4C8, PLEKHG2, MGME1, PDGFC, PTPRM, FBN2, PYGL, UBA52, ZNF578, HTR1D, MOB3A, ACTR5, VMA12, MYH2, TMEM65, JMJD8, LPAR2, ABHD3, BCAM, DAZL, NEK9, MGST2, ZNF514, ZNF331,
PAPOLA, RPS28, SNRPD2, RAD1, SERPINH1, ZNF706, GDAP1L1, GABRA5, SGIP1, H2BC11, PARP8, GLB1L3, TPM4, PYCARD, ZNF841, CDX4, OR2A42, FAM24B, FAM3D, OMG, ZSWIM1, CFD, ZNF599, FSHR, LINC02798,
C1QTNF7, VSIG1, ZNF283, VGLL4, PIP4K2C, GXYLT2, LHFPL4, BBS9, NONO, ZNF112, UPK1B, LENG9, TAFA1, CACNG4, GDNF, HLA-DRB1, ACTL6B, ELAPOR1, CHST15, ABCG2, FOSL2, FRZB, TEP1, MTA3, GJA1,
OTULIN, SNURF, SPICE1, IER3IP1, YPEL3

Decreased expression (178):
COQ9, DCUN1D4, SP2, ABCA3, ZNF697, ZNF805, PRMT3, PWWP2B, RND1, PSMD7, TLL2, DHRS12, GRM3, MPP3, ZNF444, NOL6, HRK, NPY, SPAG1, SH3BP5L, IMPDH1, TRIM38, PLXNC1, CLSTN3, C12orf60,
CRYBB1, BAIAP3, WLS, OPRM1, KCNK10, GABBR2, RASSF1, ZNF408, MX1, FUT1, NRBP2, ANO7, TDRD7, ROR1, ACAA1, ZC3HAV1L, H2AC21, MYO15B, DYNLT5, PDLIM4, NPIPB12, SLC25A30, S1PR3, NPTXR, EFCAB10,
CPEB2, VASH1, RDM1, NAT9, ZNF501, FSIP2, SLC17A9, HNF4G, LRRC27, TMEM200A, CLTRN, LRATD1, KDM4D, MEGF10-DT, SCN11A, HSD17B2, CYP11A1, GALNTL6, TRIM52, EEF1AKMT1, RERG, HAP1, TIPE1, NCAPH2, C1orf115,
PGGHG, FASN, PAGR1, CBX1, RRP7A, TSEN34, NUS1, PSMG2, ANKRD13D, ALDOC, FREM3, PVR, LINC02610, CCDC28A, FOXRED2, IQANK1, MRC2, SLC6A9, CNEP1R1, REDIC1, INTS5, POC1A, TMEM101, CLIC4, AKT1,
CD47, CYP2R1, SIPA1, ZNF605, NUCLEOLIN, ZSCAN29, KLF16, ANKIB1, LASP1, JTB, CKS2, HK2, MDH2, LONRF1, INPP5F, PIP4P2, ELF2, HSD17B12, CRMP1, STAMBPL1, TPRA1, CPOX, OTUD1, UBN1, JAM2,
MBTPS2, IFT56, TTYH1, CECR2, ANO5, APEX1, IVNS1ABP, HEATR4, HPCAL1, AKR1A1, ZNF678, SLC25A22, ORC3, FYRD1, DERA, METTL8, CTPS2, NYNRIN, ZFYVE9, IMPA2, MORF4L2, CHCHD4, STK40, HSP90AA1, FHIP2A,
EIF2B1, THOC2, BICD2, SLC25A37, ZIC2, ADO, PPP1R12C, KIF1B, PGAP2, MRPL54, VPS72, UBE4B, ACTR10, ZNF846, MLST8, C11orf58, ZNF10, RALBP1, TMEM135, SLC38A5, STRA6, SMIM19, DEMA1, PREB, KRABD4,
MND1, GLMP, C1S
